Organism: Mus musculus
Source: Enrichr library RNAseq Automatic GEO Signatures Mouse
Set type: genes differentially expressed between conditions of a GEO RNA-seq study

Up-regulated or higher (250):
St3gal1, Cyp4v3, Cntnap2, Aacs, Rbp4, Obox6, Rabl6, Gm6207, Alyreffm17, Gm5773, Eml1, Stk31, Gm5576, Tanc2, Gm5543, Acsbg1, Usp17le, E030030I06Rik, Pcgf5, Atp6v1c2, Eif1ad5, Gbp2, Xlr4c, Naaa, Gm5435,
Sh3bgrl, Rnf182, Hdgfl1, Bcorl1, Smad9, Gbp2b, Tcstv1a, Eif1ad8, Gm42662, Sytl5, Tcstv2b, Arsb, Add2, Slc16a6, Podxl, Hand1, Tex12, S100a14, Mael, Tdrkh, Cfap47, Asah2, Sohlh2, Tcam1, Pclo,
Fosl2, Paqr9, Fbxw8, Rad21l, BC147527, Ctag2l1, Zscan4f, Tktl2, AC132444.1, Dmrtc1c1, Apbb1ip, Mageb11, Adad1, Greb1l, Ccnb3, Pnliprp2, Tbx5, Stra8, Sptbn5, Hormad2, Papss1, Gm10406, Septin4, 8030474K03Rik, Bgn,
4930447C04Rik, Crabp1, Gm4567, Gm13414, Gm6189, Gm32072, Boll, Fthl17e, Dazl, Col1a1, Brdt, Gm20481, Obox4-ps18, Zfp36l3, Hmgn3, Timp3, RP24-370L8.4, Wnt7a, Sycp2, Gm13988, Gm3411, Gm5939, Gm2223, Gm14385, Gm2810,
Gm21358, Abca13, Tinagl1, Alyreffm15, 2510009E07Rik, Slc25a31, Atoh1, Gm15128, Taf9b, Actn2, Or2y7, Shisal1, Csrnp2, Sfmbt2, Gm5989, Tcstv5a, Gm15091, Pitx2, Tcstv3, Cyp1b1, GM11236, Gm9, Nxt2, Hoxd1, Nrk,
Kif26a, Pramex1, Gem, Xlr3a, Plxnd1, Gm43064, Pramel17, Tdpoz5, Tdpoz7, Rhox5, Mogat2, Cdc5lrt6, Trim17, Gcnt4, Dgat2, Chst11, Tchh, Rnf213, Pcsk9, Fthl17c, Rhox7-ps2, Lbh, Gm10439, Nol3, Ptpn20,
Usp26, Eif1ad3, Dnai3, Ldaf1, Tmem181b-ps, Ankrd31, Msantd5f1, Guca1a, Bpifb4, Tuba3b, Irgm1, Zfp353-ps, Gm38153, Krt19, Bmal2, Trim43a, Col16a1, Pogk, Klhl13, Fam3b, Zscan4c, Plp2rt, Gabre, Gm4779, Eif1ad6,
Med12l, Lonrf3, Gm11331, Dpf3, Rassf4, Nat8f2, Gdpd2, Spopfm1, Cidea, Slc7a2, Flt1, Pxdn, Asz1, Ly6k, AC125149.3, Stx17, Bend2, Mt1, Rhox2-ps, Rhox13, Gm4971, Slc36a4, Eif4a3l2, Gatm, Gm7104,
Trank1, Cypt3, Letmd1, Gm9113, Mei1, Ct55, Fgfr3, Irx4, Abcg3, Trpm2, Eif4a3l1, Crispld2, Tcstv6a, Plekhg4, Cdc5lrt5, Prokr1, Asph, Lipg, Rhox7a, Gm6215, Rflnb, AF067063, Ddr2, Gm9621, Gm8334,
Gm14288, Tdrd7, Adgra2, Dhcr7, Xlr, Epm2a, Alppl2, Chit1, Rfxap, Sh3bp5, Slc6a19, Pdzrn3, AI481877, Cwc22rt6, Wdfy4, B020017C02Rik, Dusp9, Gm16270, Cc2d2a, Agbl3, P4ha2, Tex101, Hsf5, Gm12136, Psd4

Down-regulated or lower (250):
Ttc27 St6gal1 Slc11a1 Dlgap3 Zfp57 Fzd5 Cert1 Adam22 Nme7 Deptor Cass4 Ccm2l Foxp1 Prrg4 Taf4 Atp2a3 Gm9027 Zfp281 Ccdc121 Dstn Hmces Zmat4 Ttll4 Slc39a14 Ark2c
Akap12 Ebf1 Tcfl5 Gm14473 Gm13234 B4galt6 Ss18 Fblim1 Adap1 Abr Rmdn2 Utrn Gm20695 Asxl3 Adgrv1 Pakap Mcm10 Nr2c2 Vcl Ldb1 Rtel1 Irf2bpl Usp7 Gm13024 Dedd2
Pde4d Esco2 Ndc1 Zfp827 Rnf2 Tek Inhbc Gsta4 Zfp658 Gm14308 Dcdc2a Ntn1 Myo10 Zfp994 Gm43720 Socs2 Itga6 Ppp1r18 Stat4 Zfp947 Zdbf2 Wsb2 Schip1 Spred3 GM13225
Ext1 Prune2 Vcan Xbp1 Rpe Naa16 Etv5 Rigi Dnajc6 Zic5 Kansl2 Enpp3 Lpcat1 Aplp2 Fig4 Epb41l4a Scarb2 Isoc1 Napsa Pax6 Masp2 Trim8 Pdhb Ubl3 Pias2
Bcl7a Prx Rpl39l Jmjd1c Sypl2 Asah1 B3glct Mcam Prdm1 Tns3 Map7d3 Nnt Hmgxb4 Stmn1 Spred2 Gm14443 Phf20 Aspm Pik3c3 Zbtb8a Slc25a12 Fbxo3 Mex3a Sox4 Pnpt1
Xrcc5 Sinhcaf Pdlim1 Arpp19 Rpl10-ps6 Cdh9 Pnrc2 Nup155 Enc1 Lypla1 Nexn Ifitm1 Spry2 Lin28a Poglut1 Ccdc18 Dgka Spast Gm29397 CAAA01093181.2 Actn3 Nipsnap1 Six4 Ccdc160 Gli2
Mov10 Set Zfp534 Bdh2 Got1 Slc66a2 Zhx1 Irag2 Msi2 Emb Bicral Pde9a Hbegf Creb1 Ldlrad4 Sanbr Egr1 Il17rd Sulf1 Treml2 Ncor1 Sort1 Elmo1 Zfp945 Smarcc2
Nid1 Crocc2 Atp5if1 Ipo8 Fbxo22 Mcmbp Cdc42se1 Spata31d1b Tet2 Bnc2 Atad2 Cth Gstp2 Ly75 Macf1 Ms4a14 Pou2f2 Sall1 Zbtb43 Atp10d Rpl30 Nab1 Tasor Dynlt1f Adam23
Wdr82 Txlnb Arid4b Mical1 Bkgd Zfp266 Ubr1 Pola1 Txnrd1 Cers6 Frrs1 Myo1f Aff4 Nr5a2 Fstl1 Cemip2 Dtna Nt5c2 Hsd17b14 Bbs9 Sugt1 Apela Arhgef3 AU018091 Zfp229
Orc1 Miga1 Pip4p2 Parl Ep300 Mapkapk3 Kng1 Cyria Trip12 Pald1 Themis Ube4b Eed Steap2 Slc28a1 Csnk2a1 Snx10 Zfp984 Rnf138 Dync1li1 Mtus1 Syk Slc15a1 Rest Nf2

Gene list: Dual Med12 Prc1-Dependent Ncrna-Mediated GSE73352 3
Study: GSE73352
